CPC018 A549 24H-cct 018159-10.0
Homo sapiens, Enrichr library LINCS L1000 Chem Pert

Set type: genes differentially expressed after treatment with a drug or compound
Resource: https://clue.io/

Up-regulated or higher (90):
ABHD2, ADGRG1, AGER, AK2, AMACR, ANKRD12, APOBEC3A, ARID4B, ASCL1, ATOSB, ATP5PF, ATP9A, B3GNT3, BSPRY, C11orf71, CASKIN2, CASP10, CBFA2T2, CCL18, CCP110, CCR3, CD4, CD40, CD55, CD81,
CDC42, CEP104, CEP68, CHCHD7, CLN3, CLN5, CLU, COX7C, CUL9, CYP1A2, DDX19A, DGCR6L, DIO1, DNAJC9, EDN1, EGLN1, EI24, EML3, EMX1, ENSA, EP300, FAM184A, FBXO24, GARRE1, GBE1,
GCAT, GFAP, GINS2, GNG5, HADHA, HIF3A, HLF, HSPA1A, IDE, IDH2, IGFBP1, KLF3-AS1, KSR1, LARP1, LMF2, LOXL1, MBNL2, MELK, MIA2, MNAT1, MOG, MS4A12, NAP1L1, NPPB, NREP,
OR10J1, OSGIN1, P4HA2, PAK4, PCNA, PGRMC1, PRCP, PTK2B, PTPN14, PUS7L, SEC61A2, SLC35A1, SMG7-AS1, SNTB2, TRAK2

Down-regulated or lower (69):
SEC63, BACE2, SMYD3, ZNF83, ACOT9, GINS4, FAM149B1, IPO9, ASPH, NR0B2, TMT1A, GPD2, BTN2A2, CACNA1I, IL6ST, CA4, ANKRA2, ENDOU, EIF4EBP1, CROCCP2, ATRX, TSPAN4, NTRK2, GUF1, JPT2,
CNOT8, NABP1, F7, DOCK9, NR3C2, PCLAF, HNRNPAB, CACNG5, BRINP3, FBXO5, DZIP1, CAPG, CDC40, CHRNG, LAMB4, CADM4, CACNG4, ZNF821, TACC2, FAIM, BECN1, AKR1B1, NR0B1, CPNE6, KIF22,
PSMG1, CENPS, IFT122, NFKBIE, OPRM1, BCKDHB, CHRNA5, PIGH, CARMIL1, KDELR2, B4GALT7, BAHCC1, CDV3, ABCD3, TANC2, HDAC6, SH3BP5, ERBB2, AMDHD2
